Organism: Homo sapiens
Source: Harmonizome dataset LINCS L1000 CMAP CRISPR Knockout Consensus Signatures
Set type: gene perturbation
Association: gene-gene associations by differential expression of gene A following perturbation of gene B
Measurement: gene expression by L1000 assay

Increased expression (250):
XIC, PEG10, PLAAT4, TIMM22, VTCN1, PLAAT3, AMDHD2, MAMLD1, TNFSF10, TFPI2, SCGB1D2, FOLR1, FADS3, KRT19, CAPG, UCP2, SCGB2A1, ASRGL1, TBC1D9, GOLGA8A, SERPINB2, ATP6V1C1, AMIGO2, WASF1, DDX21,
PERP, ANXA4, CRABP2, PPP1R1A, RBM47, LYN, PCLAF, BTF3P11, PDCD10, ADAM9, EYA2, CST6, ANPEP, GADD45A, POLG2, VAMP8, CAV1, SLC38A1, CLEC2B, DPP4, GAS1, EFHD1, TMEM126B, RGS16, MXRA5,
BAD, CITED2, NT5E, TACSTD2, SCPEP1, MYCN, H1-2, TMT1A, KRT7, S100A10, MMP11, CALD1, SYNE3, SERPINB8, KRT17, SELENOT, ALB, POSTN, ERGIC2, HSP90AA1, ADAM10, TRAM1, CCNG2, PODXL, RIN2,
PLOD2, HTRA1, RAB29, PFKFB3, GPNMB, MN1, S100A4, DEFB1, C14orf132, TFRC, LOX, NXN, PTTG1IP, SC5D, VGLL1, PANK3, CTSV, ATP6V1B1, S100A9, RIDA, KRT14, HEBP2, PEG3, HSPA1A, S100A2,
NCK1, CDH3, HSPA6, HIP1R, LAMTOR3, EMP1, LEPROT, HOXC6, REXO2, NVL, ZNF83, ARL6IP5, LAMP5, CDKN1C, DCPH1, LRRFIP1, DNMT3A, IPO13, PRNP, LGR4, NINJ2, HK2, USP3, TPP2, ZNF195,
PLIN1, AHNAK, SERPINA5, DEPTOR, CCNA2, ANXA3, NEAT1, SGK1, CNIH4, LTBP2, KCNJ16, PNN, MRPL13, GLRX, EZR, RGCC, ENY2, COL5A1, NBPF10, KRT23, PLPPR1, MAPT, MGLL, TMED5, FXYD2,
SCN3A, ATP6V0E1, GGT1, SERPINF1, NPM1, PLK2, DDX3X, KRT8, AMOTL2, CORO1C, VAMP7, LAMA5, FTH1, UBXN4, RPS27L, PRKCI, APOA1, ASS1, NAA40, BBOX1, MMP7, CTSD, EIF3E, TSPO, ARHGAP29,
NNT, IFI16, TAF9, LDOC1, RRAGC, ALDH4A1, CDH16, SERINC1, PLXNA1, CARMIL1, PDZK1IP1, MFAP5, MET, WWC1, CITED1, EIF5B, VEGFB, SLC1A3, APOA2, CD58, TXNDC9, RSL24D1, SCP2, PTK2B, RAB9A,
KIF2A, AMBP, PROM1, CRYZ, TXN, CLTB, NPM3, COMP, ADCY1, IGFBP5, DYNLT1, CXCL8, STXBP2, RARS1, KDM6A, HBZ, ACSL4, FNDC3B, VAV3, SWAP70, EPS8L2, NSA2, MIR22HG, TAOK3, ANXA1,
DSP, RAB7A, NSUN5P1, ENAH, HPN, CYB5R4, ANKRD12, TMEM132A, L1CAM, SCGB2A2, PITX1, BAZ1A, ATP6V0A4, ARHGEF3, SLC3A1, DNAJA1, SPON2, HOXB2, INHBB, GTF2A2, TMEM243, SLC39A6, STS, RABGGTB, RAP2C

Decreased expression (249):
RPS4Y1 USP7 CEACAM5 EIF1AY KDM5D CHEK2 GAPDH PUF60 COCH H1-0 CLU GPM6B NTS MBD1 TARP PRUNE2 SNX11 TCIM DNAJA3 GPX2 DACH1 NID1 AKAP12 DNASE1L3 CPS1
ID1 MCOLN1 PLN NIBAN1 PTPRN2 SNCA GSTT1 SORBS1 A2M ACOT7 JADE2 NFATC3 GRIA2 PDE4D RARRES1 PACSIN2 CPA3 SLC27A2 CNOT4 LANCL1 ALCAM ATP8A1 RAPGEF5 FAR2 FBLN5
NEBL PRMT1 NTRK2 CXCL12 ANO10 GPI TM9SF3 C1QA STAB1 MYH11 IGF1 CDH17 TSPAN8 IGFBP2 EFNB2 VWF NME4 HLA-DQA1 LTF RNASE6 GIMAP4 TCF7 CHGB MOXD1 HBB
CEACAM6 TRIM14 EIF4EBP1 CH25H DDIT4 KCNE4 LYVE1 WFDC1 ATP10B SLC26A2 IFITM1 GOT2 AQP1 TLE4 MS4A4A COL4A6 AGTR1 SMARCD2 CD36 PER2 TIE1 C8orf33 DHRS11 TENT5A TGFBI
MAGEA3 CLC KLF5 HMGCS2 LCK C7 H2AX CD52 MAGI2 RETREG3 ADCY3 MYLK DES DCXR WIF1 CYBRD1 PTPRZ1 FAM171A1 PCDH9 PAK1 PRKACB CHPT1 ABCA8 HEY1 SRD5A1
PCSK1 ELANE FCER1A IL7R NPIPB3 CES1 GIMAP6 NFASC DCLK1 SRPX DEXI FEZ1 NR2F1 AQP3 OAS1 RGS1 DPYSL3 MMP12 IMPDH2 TSPYL5 ANG SLC26A3 TBX3 SIDT2 PLVAP
HBD IL13RA2 ACSL5 ALDH3A1 SFTPA2 EGR2 TUBA1A KLF9 KRT20 SLC25A11 DDX3Y SPRY2 POLR2I ASNS FGF13 SPARCL1 ACTG2 PRPF19 SPAG16 BEX3 BUD23 PIGT PHLDA1 EDNRB AGR2
LARS1 JAM3 NES CHI3L2 CBR3 PDLIM5 UQCR10 FTO C1R OTULINL ACP5 S100P AHNAK2 GNA14 UQCRC1 IL33 MAF FABP7 CFH SUCLG2 ANXA6 RNASE2 SYNM DPAGT1 ACE2
UQCRC2 CALCA SOX9 CD8A TMEM158 SLCO2B1 NRN1 CERS6 MICAL2 NBR1 ZNF274 NUCKS1 GRWD1 SLC44A4 PRTN3 DIAPH2 GATD3 CYP2A6 MAGED1 PCK2 NELL2 PARN STAC KCNJ2 FOXG1
SLC37A4 SELENOP ATP5MC2 SCRG1 DHCR7 NEFH COG7 FXYD3 JAG1 LAGE3 ADH1C HPGD HLA-DPA1 CADM1 MEPCE HEPH CSTF2T SELE ARIH1 SORBS2 BABAM2 NR1I2 TOB2 GIMAP5

Set: SIK3
SIK family kinase 3.  (NCBI Entrez Gene Database, 23387)
Link: https://ncbi.nlm.nih.gov/gene/23387
